# 2-Iodomelatonin

Organism: Homo sapiens
Source: Enrichr library LINCS L1000 Chem Pert Consensus Sigs
Set type: genes differentially expressed after treatment with a drug or compound
Resource: https://maayanlab.cloud/sigcom-lincs/#/Download

Up-regulated or higher (242):
ST6GAL1, MRPL57, MLEC, ACTN1, LIMK2, PSMC3, PCP4, TP53, MAGED1, XAF1, DIPK1A, CELF2, MAST2, TMEM176A, FLNA, DPYSL3, ADH5, CLEC11A, RSAD2, KLK2, MFAP5, TSR3, ZC3H4, JPT1, GMPR,
PPDPF, RNF128, MAMLD1, LAMC2, SPON1, VCAN, TPM2, ITGA3, CHST1, SCRIB, DEFB1, NOP56, NT5DC2, MAP2K2, FAM216A, LDB3, CCNA1, TUBB6, GDF15, TGM2, MICAL1, KLK8, CD93, ACTN4, BCL2L1,
CARM1, DFFB, SLC24A3, FH, UCP2, SPIN1, WIPF2, RRAS2, PITRM1, PLAT, PKN1, MMP12, HSD17B12, GLRX, ATG3, DAPK1, TM7SF3, CD200, KLK3, NNAT, AGRN, MTA1, CLIC5, VTI1B, PTGIS,
ZNF185, TRAP1, KIF1C, TNNC1, CDC42EP3, ZFP36L1, DMD, GTF3A, NR2F2, BBX, ASRGL1, MEIS1, EPCAM, SORL1, NAMPT, GATA6, DES, AP3D1, ADAM19, BHLHE41, ATIC, OGFOD3, HOOK1, ANXA5, KRT18,
NPTN, MFHAS1, COCH, GNB5, IL1B, KHSRP, ZYX, TGFB1I1, SQOR, RTN2, EIF3M, PSTPIP2, POLRMT, ARHGAP1, LAT2, LAMA5, MEST, P2RX1, PLSCR1, STK25, EML3, KIF1A, C2CD2L, ITGB4, FHOD3,
MTERF3, PDLIM7, BIK, TCEAL4, GNAZ, FGF13, PIK3CB, LXN, ZNF512B, ANXA3, PDLIM3, IDO1, MME, ATP10A, PID1, CALB1, AHSP, PAGE4, CCND1, SMTN, VPREB1, CRYBG1, RUFY2, MLXIP, RPP38,
TMEM176B, AMIGO2, GNAI2, KCNAB2, ARPC1B, LGALS3BP, SLC12A8, NPY, PHLDA2, HMGCL, BST2, ESF1, PHKB, CHODL, GUCY1B1, SVIL, NUP133, ALDH3A2, PIM2, SFTPA2, CSF2RB, PTGER4, SRM, KCNN2, TMEM158,
GUCY1A1, CALR, FDXR, RAB3B, SOCS2, POMGNT1, SLC27A3, MUC16, EIF1AY, MRPL12, WT1, TAX1BP3, PLN, SERPINA1, SELENOW, RCN1, EFCAB14, SIDT2, PLXND1, HMG20B, LOXL1, AREG, SEC24C, RAD23A, AKT3,
LRRC40, SLC38A1, KDM5D, HACD2, OSBPL10, STIMATE, NPR1, CHST2, LY6E, NCAPD3, VAV3, TSNAX, HMBS, LIMS2, PTCD1, MYO5C, PDLIM2, SYPL1, UNC45A, P2RY14, IDH2, KRT8, CILP, VPS35, BOP1,
PHLDA1, PROM1, FEZ1, FTH1, BASP1, PFKP, PLCB1, BCAM, TSPYL5, MPPED2, AKAP7, DUSP6, STK38L, MICAL2, ADAMTS5, KRT7, DVL1

Down-regulated or lower (248):
ABCA8 ABHD5 ACTA2 ADD3 ADGRG6 AGR2 AGT AHCYL2 AKR1C2 ALDH2 ALOX5AP ANG ANO1 APOC1 APOE ARG1 ARHGEF5 ARID5B ARNT2 AZGP1 BCL6 BEX1 BIRC3 BMP2 BZW1
C1R C1S CALML5 CAMP CASP3 CAV1 CAV2 CBFB CCN2 CCNA2 CD52 CD9 CDCA4 CDH11 CDKN2C CEACAM6 CEACAM8 CEMIP2 CFB CFH CFI CGGBP1 CHPT1 CIAO3 CKS2
CLEC2B CLEC3B CNN3 COBL COL1A2 COL2A1 COL6A1 COL6A3 COL9A3 COX7A1 CPE CPS1 CRIP1 CRKL CRTAP CRY1 CRYAB CSRP2 CST6 CST7 CTSC CTSG CTSK CXCL14 CXCL2
CYBRD1 CYTL1 DBI DCT DDR1 DDR2 DEFA4 DENND1B DNAJA1 DNAJB9 DNMBP EDN3 EFNA1 EIF1B EIF2AK3 ELL2 EMP2 EMP3 ENPP4 EPS8 ERBIN EZR F12 FABP4 FCGBP
FERMT2 FOXC1 FOXD1 FZD7 GABRP GALNT12 GEM GGA2 GHR GOLM1 GPRC5A GSTT1 HAT1 HBB HEY1 HLA-DQB1 HMGB2 HMGCR HMOX1 HOXA5 HSPB1 HTRA1 ICAM1 ID1 IDI1
IGFBP3 IGFBP4 IGFBP6 IL1R1 IL6ST IPO13 ITGAV ITM2C JCHAIN KIT KLF9 KRT13 LEPR LGMN LHFPL2 LIMCH1 LITAF LOX LOXL2 LTF LYZ MAGED2 MAP1LC3B MAP2K6 MET
MGP MMP10 MMP3 MPC1 MPC2 MREG MYC NAV2 NCK2 NDRG2 NOL3 NRN1 NSA2 NTRK2 OGA OSBPL1A P3H2 PAN2 PBK PC PCOLCE PHKA1 PIK3IP1 PLEKHF2 PLPP3
PLS3 PMM2 PPP1R3C PPP2R5A PRAME PRRX1 PTGES PTP4A1 PTPRC PTPRF PTPRK PTPRZ1 PTX3 RAB13 RANBP9 RCAN1 RHCG RIT1 RNASE1 ROBO1 S100A4 S100A7 SAP30 SCARB2 SCG5
SCRG1 SDC2 SELENOP SERPINA3 SERPINF1 SERPINH1 SGCE SHB SLC12A2 SMARCA1 SNX13 SNX7 SOSTDC1 SOX9 SPARCL1 SPINK5 SRGN SRSF1 SSX1 STXBP1 TCEAL9 TENT4A TENT5A TERF2IP TF
TFPI2 TIMP3 TIMP4 TM6SF1 TMEM243 TMEM59 TMT1A TPSAB1 TPSB2 TPST2 TRIM13 TSN TUBB2B UAP1 UBE2D3 UNC13B VANGL1 VIM WIF1 YAP1 YPEL5 ZFP36 ZNF395
